Ro-4987655
Homo sapiens, Enrichr library LINCS L1000 Chem Pert Consensus Sigs

Set type: genes differentially expressed after treatment with a drug or compound
Resource: https://maayanlab.cloud/sigcom-lincs/#/Download

Up-regulated or higher (243):
LTB, TTC39A, MYLK, MYL6, LSS, FILIP1L, IFI44L, LBH, OSR2, STAT1, NUPR1, ACSF2, SESN1, TRIM29, PPIC, CRYAB, SARAF, PDCD4, CDKN1A, SPINT1, DAAM1, PKIG, HMGCL, VAMP8, AOPEP,
CAPN1, TDRD7, LLGL2, HLA-DMA, SULT1A1, AAMDC, FSTL3, SSH3, DDAH2, SCPEP1, CCNG2, STAP2, TUBA1A, EPS8L2, CRIP1, SP110, CTSS, IGFBP6, TAX1BP3, MX2, ATP2B4, ST6GALNAC2, SERPINB6, OPTN, BTG2,
QPRT, IDH1, SP100, IFIT3, ARHGEF3, RAB9A, RARRES1, TSC22D3, PGAP3, HERC6, FOXO3, ZHX2, SELENBP1, ERBB2, ASS1, PGGHG, MYO6, ACKR3, HLA-F, UBA7, RPS4Y1, DDIT4, FEZ1, SLC67A1, RETREG1,
FTH1, CYFIP2, PLAAT4, MEIS1, TNFSF10, PDZK1IP1, MVP, IGBP1, FADS3, PALLD, TAPBP, SPATA20, LIPA, TPM1, ORAI3, OSBPL9, ALDH3B1, ADCY9, HLA-B, AHNAK2, IFI27, DES, GSDMB, ELF3, CFB,
MATN2, FUCA1, RPS27L, NMRK1, IRF9, GRN, CNN1, EFNA1, AMACR, MINDY1, THBS3, S100A10, DHCR24, NHERF1, NFKBIA, ABLIM1, CDK2AP2, BLNK, TSPAN1, PCP4, IFI6, TRIM16, MSRB2, TM7SF2, VTCN1,
TMT1A, PSME1, WBP1L, SH3BGRL, FOXN3, DDX60, TP53I3, FHL1, ALDH1A1, DHRS7, CRABP2, YPEL5, VWA5A, SYNPO, SMPDL3A, FXYD3, TSPAN31, NEU1, IL32, CLIC3, HSPB8, NDRG1, SH3YL1, FOSL2, MX1,
STK38, ENPP4, AKR1C2, SC5D, MAGED2, MGST3, GSTK1, CCL5, ABAT, GPX4, WFDC2, PIK3C2B, KLHL24, NPC2, PBLD, IFITM1, VPS13B, BTG1, PSAP, DECR1, CCDC92, TPD52L1, HCFC1R1, IFIH1, TRIM22,
PRUNE2, PLEKHB1, VAT1, ANXA11, GSN, SCNN1A, FOXO4, MYL9, ATP5PD, GSTM3, AHNAK, TPP1, RASSF2, ATP6V0E1, ASAH1, AKR1C3, ARL6IP5, HMGCS1, IFIT1, CTSA, LCN2, NEDD9, CES2, PNRC1, ANXA4,
DYNLRB1, SYNE2, DNAJB2, CCN3, SLPI, PYCARD, SLC4A4, CEACAM6, CXADR, ISG15, DEFB1, TGFBR3, ADAM10, TPM2, SERF2, HBP1, C3, POLD4, REG1A, PIK3IP1, SOX4, NIPSNAP1, JUP, PRSS8, GRAMD2B,
RASGRP1, ERBB4, TNNC1, TNFAIP3, PHYH, ADIRF, EPHX1, PBXIP1, CLU, C1RL, MUC1, HSPB1, TXNIP, PLPP1, ROGDI, TNFAIP2, PPL, MAF

Down-regulated or lower (249):
EIF5, PDSS1, DNA2, TTK, MCM5, TMEM70, MMP9, NPAS2, STX1A, TPX2, DUSP5, AREG, DUSP2, MCM10, CEP55, DKK1, DDX39A, TMEM97, G0S2, PLK1, CDC7, CCNE2, PRIM1, NXT1, SRGN,
FOXM1, CDCA4, TYMS, AZGP1, TMEM158, EBNA1BP2, CHEK1, STEAP1, CENPM, MRPS2, NEIL3, PRC1, IGFBP1, EGR2, TM4SF1, RBBP8, RACGAP1, GTSE1, FXYD5, MCM3, SLC35F2, LBR, LDB2, DTL, NME1,
EIF5A, ITGB5, GINS1, RANBP1, CCDC86, SRM, VRK1, SPC25, EFHD2, RFC3, BIRC5, MCM2, OIP5, CENPU, GEM, ENC1, UBE2S, SLC20A1, KCNN4, KIF15, PAEP, EGR1, FJX1, MLPH, NAV3,
MUC5B, SUV39H1, CNIH3, GLRX2, NLE1, PLAUR, ODC1, SLC25A32, EGR3, PHLDA1, EXO1, CDKN3, TSPAN5, MRTO4, BYSL, SPRY2, COL6A3, NT5E, WDR3, TESC, TMPO, DKC1, YRDC, EXOSC5, TIPIN,
ASNS, AURKB, NPM3, MCM4, RAPGEF5, HELLS, BUB1, BRIX1, BRCA1, DBF4, DUSP4, ASPM, RRM2, CHI3L1, PAICS, HMGB2, ANP32E, ETV1, SEH1L, PBK, CCNB1, NOLC1, SH2B3, CCNF, GGCT,
SNRPB, GINS2, NOP16, RAD51, ADORA2B, WDR43, CD320, EIF4EBP1, PNO1, DDX21, RGS2, MKI67, MMP1, CDC20, TUBG1, CKS2, TSR1, CDCP1, FANCG, HSPH1, EIF3B, TRIB3, YKT6, SPRY4, SMOX,
LMNB1, TSEN2, CKS1B, POLR3G, SPRED2, ETV4, ECT2, PPIF, RUVBL1, AGPAT5, HSPA14, TFRC, CCNA2, FAM216A, MYC, ZEB1, FANCI, DSCC1, FOSL1, ETV5, IER3, SPRY1, TRIP13, DLGAP5, BOP1,
ZWINT, MRPL12, ACOT7, RGS4, NEK2, UAP1, NDC80, HMGA1, KIF14, PHLDA2, EREG, LRP8, PNP, SHCBP1, CDC25A, GAL, NOP56, GALNT6, LPAR1, CHST2, FBXO5, PSMD11, FEN1, HOMER1, DUSP6,
TACC3, NCAPH, MCM6, KIF23, NETO2, ORC6, SLC43A3, CDC45, PRPF4, NPTX2, SLCO4A1, UCHL5, UPP1, HSPD1, MTHFD1, SHMT2, PPAT, MAD2L1, LIF, UBE2M, HBEGF, IL13RA2, ABCE1, MCM7, CDC6,
RAD51AP1, CEP170, MYBPC1, PRMT5, UCK2, DDX10, HNRNPAB, USP1, PFAS, CILP, FABP5, COL6A2, KIF18B, MTHFD2, UTP18, CDK1, SOX9, RFC5, TAF1A, PUS7, NCAPG, POLE2, HJURP, GCLM
